CP-863187-7512
Homo sapiens, Harmonizome dataset CMAP Signatures of Differentially Expressed Genes for Small Molecules

Set type: small molecule perturbation
Association: gene-small molecule associations by differential expression of gene following small molecule perturbation
Measurement: gene expression by microarray

Increased expression (98):
- KIAA0040 (KIAA0040)
- CIDEC (cell death inducing DFFA like effector c)
- AMBRA1 (autophagy and beclin 1 regulator 1)
- KRT31 (keratin 31)
- MTMR12 (myotubularin related protein 12)
- PRDX2 (peroxiredoxin 2)
- RPLP2 (ribosomal protein lateral stalk subunit P2)
- ICOSLG (inducible T cell costimulator ligand)
- SPN (sialophorin)
- PGAP3 (post-GPI attachment to proteins phospholipase 3)
- DGKA (diacylglycerol kinase alpha)
- WDR62 (WD repeat domain 62)
- STOML1 (stomatin like 1)
- SCARA3 (scavenger receptor class A member 3)
- KBTBD11 (kelch repeat and BTB domain containing 11)
- LYPD3 (LY6/PLAUR domain containing 3)
- GGA1 (golgi associated, gamma adaptin ear containing, ARF binding protein 1)
- PFKFB1 (6-phosphofructo-2-kinase/fructose-2,6-biphosphatase 1)
- CRYBB2P1 (crystallin beta B2 pseudogene 1)
- MAP2K5 (mitogen-activated protein kinase kinase 5)
- RNF2 (ring finger protein 2)
- MOCS1 (molybdenum cofactor synthesis 1)
- FGFR1 (fibroblast growth factor receptor 1)
- CORO1A (coronin 1A)
- TLR6 (toll like receptor 6)
- CTIF (cap binding complex dependent translation initiation factor)
- GAS7 (growth arrest specific 7)
- GDPD3 (glycerophosphodiester phosphodiesterase domain containing 3)
- KIF5C (kinesin family member 5C)
- REX1BD (required for excision 1-B domain containing)
- EPS8L1 (EPS8 signaling adaptor L1)
- SYK (spleen associated tyrosine kinase)
- MECP2 (methyl-CpG binding protein 2)
- SHROOM2 (shroom family member 2)
- ERN2 (endoplasmic reticulum to nucleus signaling 2)
- PIP4K2A (phosphatidylinositol-5-phosphate 4-kinase type 2 alpha)
- LSM4 (LSM4 homolog, U6 small nuclear RNA and mRNA degradation associated)
- RAD51B (RAD51 paralog B)
- TRPV4 (transient receptor potential cation channel subfamily V member 4)
- SLC12A4 (solute carrier family 12 member 4)
- IGHG1 (immunoglobulin heavy constant gamma 1 (G1m marker))
- PDE12 (phosphodiesterase 12)
- BAHCC1 (BAH domain and coiled-coil containing 1)
- CA12 (carbonic anhydrase 12)
- DMTN (dematin actin binding protein)
- MYL4 (myosin light chain 4)
- RUNX3 (RUNX family transcription factor 3)
- ANK1 (ankyrin 1)
- DBNDD1 (dysbindin domain containing 1)
- ZDHHC14 (zDHHC palmitoyltransferase 14)
- SLC5A2 (solute carrier family 5 member 2)
- ITGA7 (integrin subunit alpha 7)
- BMP8A (bone morphogenetic protein 8a)
- ZNF205 (zinc finger protein 205)
- BMP4 (bone morphogenetic protein 4)
- VIPR2 (vasoactive intestinal peptide receptor 2)
- TMEM209 (transmembrane protein 209)
- LOC399491
- RPL10 (ribosomal protein L10)
- NOTCH3 (notch receptor 3)
- MLLT10 (MLLT10 histone lysine methyltransferase DOT1L cofactor)
- TXNRD2 (thioredoxin reductase 2)
- FBXL15 (F-box and leucine rich repeat protein 15)
- PIDD1 (p53-induced death domain protein 1)
- DAPP1 (dual adaptor of phosphotyrosine and 3-phosphoinositides 1)
- TUBA3C (tubulin alpha 3c)
- MVD (mevalonate diphosphate decarboxylase)
- TADA2A (transcriptional adaptor 2A)
- LOXL2 (lysyl oxidase like 2)
- MAP2K7 (mitogen-activated protein kinase kinase 7)
- FBRS (fibrosin)
- AGO4 (argonaute RISC component 4)
- VASH1 (vasohibin 1)
- ZNF862 (zinc finger protein 862)
- ZBTB39 (zinc finger and BTB domain containing 39)
- SGK2 (serum/glucocorticoid regulated kinase 2)
- RANBP3 (RAN binding protein 3)
- RSU1 (Ras suppressor protein 1)
- RAB3IL1 (RAB3A interacting protein like 1)
- ACACB (acetyl-CoA carboxylase beta)
- FSCN3 (fascin actin-bundling protein 3)
- SFTPB (surfactant protein B)
- ABHD18 (abhydrolase domain containing 18)
- EXOSC2 (exosome component 2)
- IFNA17 (interferon alpha 17)
- DNAJC4 (DnaJ heat shock protein family (Hsp40) member C4)
- CD34 (CD34 molecule)
- MAPK8IP3 (mitogen-activated protein kinase 8 interacting protein 3)
- PI4KB (phosphatidylinositol 4-kinase beta)
- TMPRSS5 (transmembrane serine protease 5)
- WSB1 (WD repeat and SOCS box containing 1)
- EPN1 (epsin 1)
- MED25 (mediator complex subunit 25)
- H2BC3 (H2B clustered histone 3)
- MINK1 (misshapen like kinase 1)
- GRTP1 (growth hormone regulated TBC protein 1)
- ZNF428 (zinc finger protein 428)
- FUS (FUS DNA/RNA binding protein)

Decreased expression (99):
- ABCC4 (ATP binding cassette subfamily C member 4 (PEL blood group))
- ACOT13 (acyl-CoA thioesterase 13)
- ACVR1 (activin A receptor type 1)
- ADAM15 (ADAM metallopeptidase domain 15)
- ADGRA3 (adhesion G protein-coupled receptor A3)
- AHR (aryl hydrocarbon receptor)
- AIDA (axin interactor, dorsalization associated)
- AKR1B10 (aldo-keto reductase family 1 member B10)
- ANAPC10 (anaphase promoting complex subunit 10)
- ANKRA2 (ankyrin repeat family A member 2)
- APPL2 (adaptor protein, phosphotyrosine interacting with PH domain and leucine zipper 2)
- ARMCX5 (armadillo repeat containing X-linked 5)
- ARSJ (arylsulfatase family member J)
- ATAD5 (ATPase family AAA domain containing 5)
- BCL11B (BCL11 transcription factor B)
- BPGM (bisphosphoglycerate mutase)
- CCN2 (cellular communication network factor 2)
- CDKN2AIP (CDKN2A interacting protein)
- CHN1 (chimerin 1)
- CHRNA5 (cholinergic receptor nicotinic alpha 5 subunit)
- CIRSR (corepressor of RBPJ and splicing regulator)
- CLDND1 (claudin domain containing 1)
- CLIP4 (CAP-Gly domain containing linker protein family member 4)
- CNN3 (calponin 3)
- CYB5R4 (cytochrome b5 reductase 4)
- DCLRE1A (DNA cross-link repair 1A)
- DCP2 (decapping mRNA 2)
- DNAJA2 (DnaJ heat shock protein family (Hsp40) member A2)
- DONSON (DNA replication fork stabilization factor DONSON)
- DYNC2H1 (dynein cytoplasmic 2 heavy chain 1)
- EIF2AK2 (eukaryotic translation initiation factor 2 alpha kinase 2)
- ERCC8 (ERCC excision repair 8, CSA ubiquitin ligase complex subunit)
- ERMP1 (endoplasmic reticulum metallopeptidase 1)
- ESM1 (endothelial cell specific molecule 1)
- EXOC5 (exocyst complex component 5)
- FAM169A (family with sequence similarity 169 member A)
- FZD6 (frizzled class receptor 6)
- FZD8 (frizzled class receptor 8)
- GTF2F2 (general transcription factor IIF subunit 2)
- GTF3C3 (general transcription factor IIIC subunit 3)
- H2AC8 (H2A clustered histone 8)
- HIKESHI (heat shock protein nuclear import factor hikeshi)
- HSPA4L (heat shock protein family A (Hsp70) member 4 like)
- ID3 (inhibitor of DNA binding 3)
- IFI6 (interferon alpha inducible protein 6)
- ITGA2 (integrin subunit alpha 2)
- KCTD9 (potassium channel tetramerization domain containing 9)
- KIF13A (kinesin family member 13A)
- LMNB1 (lamin B1)
- METTL2B (methyltransferase 2B, tRNA N3-cytidine)
- MINDY3 (MINDY lysine 48 deubiquitinase 3)
- MPDU1 (mannose-P-dolichol utilization defect 1)
- MYOZ3 (myozenin 3)
- NCF2 (neutrophil cytosolic factor 2)
- NMD3 (NMD3 ribosome export adaptor)
- NNT (nicotinamide nucleotide transhydrogenase)
- NPY1R (neuropeptide Y receptor Y1)
- OSGEPL1 (O-sialoglycoprotein endopeptidase like 1)
- PALMD (palmdelphin)
- PANX1 (pannexin 1)
- PBK (PDZ binding kinase)
- PCMTD2 (protein-L-isoaspartate (D-aspartate) O-methyltransferase domain containing 2)
- PDK1 (pyruvate dehydrogenase kinase 1)
- PDXDC1 (pyridoxal dependent decarboxylase domain containing 1)
- PDZD2 (PDZ domain containing 2)
- PGM3 (phosphoglucomutase 3)
- PIK3CA (phosphatidylinositol-4,5-bisphosphate 3-kinase catalytic subunit alpha)
- PLEKHF2 (pleckstrin homology and FYVE domain containing 2)
- PPP1R2 (protein phosphatase 1 regulatory inhibitor subunit 2)
- PPWD1 (peptidylprolyl isomerase domain and WD repeat containing 1)
- PRKRA (protein activator of interferon induced protein kinase EIF2AK2)
- PSAT1 (phosphoserine aminotransferase 1)
- RARS1 (arginyl-tRNA synthetase 1)
- RIT1 (Ras like without CAAX 1)
- RNF38 (ring finger protein 38)
- RRN3 (RNA polymerase I transcription factor RRN3)
- SCML1 (Scm polycomb group protein like 1)
- SEC24B (SEC24 homolog B, COPII component)
- SELENOT (selenoprotein T)
- SETD6 (SET domain containing 6, protein lysine methyltransferase)
- SIRT1 (sirtuin 1)
- SLCO1B3 (solute carrier organic anion transporter family member 1B3)
- STAU2 (staufen double-stranded RNA binding protein 2)
- TBC1D12 (TBC1 domain family member 12)
- TBCC (tubulin folding cofactor C)
- TBL1XR1 (TBL1X/Y related 1)
- TKFC (triokinase and FMN cyclase)
- TMEM156 (transmembrane protein 156)
- TMEM230 (transmembrane protein 230)
- TNFSF12 (TNF superfamily member 12)
- TRAPPC2 (trafficking protein particle complex subunit 2)
- TRPS1 (transcriptional repressor GATA binding 1)
- TSPAN1 (tetraspanin 1)
- TTC17 (tetratricopeptide repeat domain 17)
- TTC33 (tetratricopeptide repeat domain 33)
- ZBTB10 (zinc finger and BTB domain containing 10)
- ZNF107 (zinc finger protein 107)
- ZNF124 (zinc finger protein 124)
- ZNF227 (zinc finger protein 227)
